MCF7 UNC1999 1ΜM 24H
Homo sapiens, Enrichr library Sciplex Drug Perturbation Signatures 2025

Set type: genes differentially expressed after treatment with a drug or compound
Resource: https://jaspar.elixir.no/

Up-regulated or higher (500):
ABHD11 ABHD2 ABR ACAP2 ACBD6 ACTG1 ACTR2 ADAM10 ADGRG6 ADIPOR2 AFTPH AGTPBP1 AHNAK AKAP13 ANKRD34B ANP32A ANP32B AP1S3 APBB2 APOLD1 APP ARFGEF3 ARHGDIA ARL15 ARMC8
ARSG ARTN ASCC3 ASPM ASXL2 ATF7IP ATMIN ATOSA ATP2B4 ATP6V1A ATP9A ATRAID ATRNL1 ATRX B4GALT1 BABAM2 BARD1 BASP1 BAZ2A BCAS1 BCAT2 BCL2 BICD1 BSG BTN3A3
CADM1 CALCR CAMTA1 CAND1 CANX CAPNS1 CAPZA1 CCDC125 CCN5 CCNT1 CCNT2 CCT4 CDC27 CDPF1 CDV3 CENPE CERS6 CFDP1 CGN CHD4 CLDN3 CLDN4 COBL COG5 COL4A5
CPNE3 CPSF1 CPSF2 CREB1 CST3 CTBP2 CTNND2 CUX1 CXXC5 DCAF5 DCAF7 DDI2 DDX10 DDX46 DFFA DHX32 DIDO1 DIP2B DNASE2 DNM1 DNMT3A DNPEP DOCK6 DSCAM DSTN
DTD1 DYRK1A ECE1 EEF1A2 EEF1D EFR3B EHBP1 EIF1 EIF2AK2 EIF2B2 EIF3A EIF3E EIF3I EIF4A1 EIF4G3 ELAPOR1 EMB EMCN ENAH ENOSF1 ENPEP EPHA4 ERBIN ERC2 ERGIC1
ERGIC3 ESYT2 EVPL FAM120AOS FANCC FAU FBL FIG4 FLNA FOXK1 FRMD4A FTH1 FTL FUT8 GALNT11 GALNT15 GALNT6 GAPDH GATA3 GDI2 GFOD2 GINM1 GINS1 GLI3 GLO1
GNB1 GNB5 GOLGA8B GPATCH2L GPD2 GTF2I GTF3A H3-3B HACD3 HDLBP HEATR6 HELZ2 HEXA HIBADH HIF1A HIGD2A HIP1 HLCS HNRNPUL1 HSPB1 HSPH1 ICA1 IFI27 IFI6 IFITM3
IGFBP5 IGSF1 IMMP2L IMPDH1 INO80D INTS1 INTS2 INTS9 IQGAP1 IRS1 KANSL1 KANTR KARS1 KCTD20 KDELR2 KIF13B KLHDC10 KLHL36 KMT2C KMT2E KRIT1 KRT8 KYNU LAMP2 LAPTM4B
LARGE1 LARP1 LDLRAD4 LGALS3 LGALS3BP LMBR1 LOC112694756 LONP2 LRRC58 LTAP1 MAML2 MAP2K5 MAP4K3 MAP7 MAPK6 MARCHF7 MBD5 MBTPS1 MCU MDK MDM2 MGAT5 MICU1 MINDY2 MINK1
MLLT10 MLPH MLXIP MORF4L2 MPP2 MRPL13 MRPS21 MRTFB MTDH MUC1 MUC16 MUSK MYEF2 MYL12B MYL6 N4BP2L2 NAAA NCOA3 NCOR1 NEMP1 NIPSNAP1 NMD3 NPTN NRF1 NRIP1
NUBPL NUP153 NUP214 OAS3 OPHN1 OSBPL1A OSBPL8 OST4 OVOL2 PA2G4 PACS1 PACS2 PALLD PALS1 PARD3 PARK7 PARN PARP1 PARP14 PAWR PBX1 PCSK6 PDCD6IP PDE8A PDPR
PFDN4 PGR PHC3 PHIP PIK3CA PITPNA PLCB4 PLD3 PLEC PLEKHA6 PLXDC2 PMP22 POLE POTEF POU2F1 PPDPF PPM1H PPP1CB PPP1R12A PPP2R3A PPP2R5C PPP2R5E PREX1 PRPF8 PRR11
PRRC2C PRXL2A PSME4 PTMA PTMS PTPN2 PTPN3 PTPRE PTPRK PTRH2 PUS7 R3HDM1 R3HDM2 RAB10 RAB11FIP3 RAB1A RAB21 RAB3D RAB6A RAB7A RALGPS2 RANBP9 RARS1 RBM3 RBMX
RBPJ RC3H1 RCOR1 RDX REST RETREG3 RNASEH2A RNF115 RNF213 RNPS1 RO60 RPL11 RPL12 RPL13A RPL14 RPL15 RPL18 RPL18A RPL19 RPL28 RPL29 RPL30 RPL32 RPL35A RPL37
RPL37A RPL4 RPL7 RPL7A RPL8 RPLP0 RPLP1 RPS10 RPS13 RPS14 RPS15A RPS16 RPS17 RPS18 RPS19 RPS27 RPS28 RPS29 RPS3 RPS4X RPS5 RPS8 RTN3 RTN4 SAE1
SCD SDC4 SDK1 SEMA4B SENP5 SEPTIN9 SERBP1 SERF2 SERINC1 SERINC5 SERPINA2 SETD2 SGCG SGMS1 SH3BP5 SH3D19 SH3RF1 SIK2 SLC15A4 SLC16A14 SLC35A4 SLC35E1 SLC38A1 SLC39A6 SLC4A10
SLC7A2 SLF2 SMARCA4 SMARCC1 SMG1 SMG6 SNRPA SNW1 SNX14 SOS1 SP100 SPATS2 SPPL3 SPTBN1 SPTBN2 SPTSSB SRGAP1 SSH2 STAT1 STOM SVIL SYNJ2BP TACC1 TACSTD2 TANC2
TAOK1 TAOK3 TBC1D5 TBC1D8 TBC1D9B TENT2 TFF1 THADA THRAP3 THSD4 TJP1 TMBIM4 TMC4 TMEM150C TMEM192 TMEM248 TMEM44 TMSB10 TMSB4X TNPO1 TNRC6A TOP2B TPM1 TPT1 TRAPPC1
TRIM25 TRIM28 TRIM33 TRIM56 TRIM66 TRIO TRUB2 TSPAN15 TUG1 TYW1 UBB UBE2E1 UBE2E2 UBE2R2 UBE2Z UBL4A UBR5 UBXN7 UEVLD USP15 VDAC1 VEGFB VEZT VPS37C VPS45
VPS53 VRK1 WBP1L WBP2 WDR70 WWP1 XBP1 XIAP XRCC5 XYLT2 YME1L1 YTHDF2 ZBTB11 ZC3HAV1 ZCCHC14 ZCCHC7 ZFC3H1 ZKSCAN1 ZMYM2 ZMYND8 ZNF217 ZNF644 ZNF703 ZNFX1 ZXDC

Down-regulated or lower (496):
NRCAM, SRSF10, KPNB1, USP43, GOLGA2, NBEAL1, TAF2, PTPN12, NCOA6, TUBD1, SYT10, CSTPP1, RNF19A, RAB31, DEPTOR, BAZ1A, RAD51B, DENND1A, UACA, MAPK9, BRCA1, FAM193A, NR6A1, MYCBP2, KLHL5,
NPDC1, SEMA3C, ATPAF2, HNRNPR, TSC22D2, PDS5B, CKAP4, SMC1A, CALM1, MECOM, GLG1, CSTF1, PPIB, RPN2, NXNL2, BPTF, OSBPL2, MPP7, RPRD2, TTC6, LURAP1L, AFF1, TMEM209, EPS15, ANKRD17,
AMZ1, LMAN2, RNF150, BRWD1, UBAP2L, SECISBP2L, EIF4G1, CCDC47, LUZP1, LMNA, STK24, PITPNC1, MAU2, VCL, HSP90AB1, MMAB, POLR2A, EP400, NOL4L, GNAQ, COX7A2, RABEP1, CPA6, TMTC2, YIPF3,
LRP1B, ZHX2, SAMD1, SLC12A2, ADAMTS19, H2BC5, GABPB2, PRKD1, ZSWIM6, RBM39, MGMT, EVL, AOPEP, TASOR2, GFRA1, PLK2, CYFIP1, POLA2, TLN1, ZMYND11, TMCC1, FANCI, APPBP2, POLK, KIF21A,
IGF1R, GSK3B, TCF3, GPC6, SUCO, EEA1, MIDEAS, PARD3B, TULP4, SREBF2, PFDN5, ATP6AP1, CCDC91, DICER1, TPM4, TTC3, TPD52L1, VMP1, MKI67, CERS2, ALMS1, HS6ST3, CMIP, USP32, TMEM64,
EMP2, ZMYM4, ANKRD11, VPS72, HECTD1, TRIM37, NF2, SLC35B4, UBE2D3, UBN2, NPEPPS, RASGEF1B, YTHDC1, CTNNA1, LRIG1, HERC2, GNGT1, PRKCE, PUM2, BRIP1, AGR2, TNRC18, REPS1, ATOX1, TKT,
TBC1D9, TTLL10, ITCH, PPP1R13B, MAGI3, DPP9, USP47, OPA3, WIPI2, CFAP44, HM13, ARPC2, PIP5K1B, DMXL1, RHBDD2, PTPRJ, VDAC2, MAN1A1, BMP7, ABCA5, SAR1A, FOXO3, TCF7L1, PBRM1, BCAS4,
KAT6B, PLBD2, ZFHX3, PPP4R3A, DNAJA1, PROSER3, ARID4B, SF3B3, EEIG2, GAK, BTBD9, IQSEC1, HNRNPA1, SIPA1L3, PPFIA1, JARID2, RNF168, MRPL9, GMDS, SOD2, UBE2G2, DCAF10, KIF5B, PCDHB16, EMC10,
EXOC6B, UPF2, SPG7, STXBP5, MAST4, GPATCH8, ELL2, BAIAP2L1, TRPM7, ERCC1, KPNA1, MKNK2, ATP8B1, SCAF11, MACF1, EPHA6, RFX7, BTBD7, SMYD3, KMT2A, CSRP1, CEMIP2, HECW2, COMMD10, JAK1,
PCMT1, RBM15, PSMA7, ATXN2, QKI, SLC38A2, MARCHF6, HERC1, TLK2, NEK1, SLC25A25, SACK1B, NRG3, AKAP9, H2AZ1, WASF2, ITPR2, LIMA1, CLIP1, PCCB, HSDL2, NFATC2IP, TMEM164, PPP3CA, NR2F2,
CELSR1, IDE, EHD1, BRI3BP, RUNX1, TMEM132A, CHD9, CYRIB, TCF12, DENND1B, TBC1D2, MCM6, STRN3, ANKFY1, IARS1, REV3L, ARID4A, SUN1, LLGL2, RAD9A, SLC19A2, XPOT, HDGF, PCBP3, CBR4,
GRN, XRN1, CAMKMT, ACSL3, PLCB1, DHX40, DCAKD, INSIG1, POGZ, ZNF75D, ZNF638, KRT18, SAMD4A, GOLGA4, PDE7A, NRDC, SUPT6H, ASTN2, ENO1, USP33, MACROD2, STK10, SLTM, NCOA2, RABGAP1L,
ITPRID2, NECAB1, MYH9, RC3H2, JUP, DDX27, RBM28, SYNE2, RAD23B, SMIM14, SULF2, RSF1, DIP2C, PTPRG, ORC5, SFI1, RB1CC1, UGDH, CENPP, CEP350, GRHL2, XRCC2, TNK2, CDC73, RERE,
GNPDA1, ABL1, DTNA, DDX5, ARID1B, NFAT5, NPLOC4, TMTC3, GPD1L, PIK3CB, BCAS3, XPO5, PPM1E, STAT3, RBM6, UBR4, OGT, LASP1, NEMF, LETMD1, ARHGAP24, OSTF1, SNX29, CNKSR3, INPP4B,
PARD6B, BIRC6, ARHGAP10, ATAD2, DLG1, NRP1, CLSTN1, TPX2, H4C3, CCDC159, PDIA6, CDH18, TMEM178B, PRDM2, TRIP12, BAG3, DPYD, RMND1, ARID2, NDUFAF6, TMOD3, CUL1, PDXK, ASH1L, USP8,
CDYL, MAP3K1, PBX3, CRIM1, RSRC1, CRKL, VAV2, TIMP3, ESR1, CHD1, WWOX, ADCY1, MCM10, NDC80, NUMB, PSD3, ITGAV, HSPA5, TMEM87A, FOXO1, PGCKA1, GOLGB1, THOC2, ATP2C2, SLC1A5,
FZR1, HEATR1, TMEM43, GLCCI1, NINL, INSR, SETBP1, RBM4, CDK12, HS3ST3A1, RTF2, UBE2B, GON4L, CYB561, PDIA3, ABAT, CTSD, RGS17, ZNRF1, NCAM2, SRRM1, AUTS2, ITGB1, ATP1A4, DMTF1,
NR3C1, AVL9, PUM1, FLNB, SRRM2, PICALM, SEC16A, USP4, RPS6KB1, EEIG1, CSDE1, SCUBE2, LGR4, ATXN1, SYTL2, SERPINA3, C2CD5, HSP90B1, MYOF, NUDC, CENPB, PCNX1, SLC44A1, HIVEP3, SEC11A,
EIF4B, ATL2, FAM120B, MAPK1IP1L, GNA14, FANCA, OTUD7B, MTUS1, JAK2, SPIDR, NADK, AKAP10, SPPL2A, RPL9, KDM5B, AHCYL2, DOCK5, RLF, AP3D1, HDGFL3, TMEM160, MED13, COP1, CBX3, MEF2A,
MYB, GTF2F2, SPOP, MICU2, STK38, SCYL2, PIP5K1A, PDSS2, NT5C2, PTK2, ERBB4, EXOC4, TUFT1, CPEB3, MCM3AP, BMPR1A, SYT1, ATP2A3, MECP2, SIPA1L1, SUGP1
